# CPC013 HEPG2 6H-BRD-K58900438-10.0

Organism: Homo sapiens
Source: Enrichr library LINCS L1000 Chem Pert
Set type: genes differentially expressed after treatment with a drug or compound
Resource: https://clue.io/

Up-regulated or higher (70):
CDHR1 NPR1 NREP DIMT1 PLPP1 CD40 TMEM258 HDC NR0B2 LZTS1 CETN1 MOG TCP10L3 SOS2 MAPRE3 CCDC30 SPICE1 KCNF1 KRT4 TJAP1 PTPN21 BSPRY AKAP13 ASRGL1 ATP6V0A1
PSORS1C2 ZNF83 HSP90B1 IGHM EHD2 FNBP1 CORO1A ARHGAP19 GOLPH3 ECE2 NPY6RP RITA1 AP2S1 DICER1 INF2 ZNF586 HSPH1 CENPC EML3 CYP2W1 IL17RC NR0B1 BAHD1 KCND3 EFNB2
POLR2I POLG2 KRT31 ITGA2 PTMA MELK ZNF468 KLHL26 P2RY13 NCK1 GABPB1 PPIA PHGDH CCNB2 UBE2L6 ADGRB1 NCR1 INTS9 CUL9 EPS15

Down-regulated or lower (81):
- ABHD5 (abhydrolase domain containing 5, lysophosphatidic acid acyltransferase)
- ACAT1 (acetyl-CoA acetyltransferase 1)
- ADAMTS7 (ADAM metallopeptidase with thrombospondin type 1 motif 7)
- ADAR (adenosine deaminase RNA specific)
- AIMP2 (aminoacyl tRNA synthetase complex interacting multifunctional protein 2)
- ALDH2 (aldehyde dehydrogenase 2 family member)
- ALOX5AP (arachidonate 5-lipoxygenase activating protein)
- APMAP (adipocyte plasma membrane associated protein)
- ARHGAP32 (Rho GTPase activating protein 32)
- ARHGAP33 (Rho GTPase activating protein 33)
- ARHGEF2 (Rho/Rac guanine nucleotide exchange factor 2)
- ART3 (ADP-ribosyltransferase 3 (inactive))
- ATF4 (activating transcription factor 4)
- ATXN7L1 (ataxin 7 like 1)
- BBS4 (Bardet-Biedl syndrome 4)
- BCKDK (branched chain keto acid dehydrogenase kinase)
- BCL10 (BCL10 immune signaling adaptor)
- BGN (biglycan)
- CALU (calumenin)
- CARMIL1 (capping protein regulator and myosin 1 linker 1)
- CASP2 (caspase 2)
- CD33 (CD33 molecule)
- CD3E (CD3 epsilon subunit of T-cell receptor complex)
- CDC14A (cell division cycle 14A)
- CDC14B (cell division cycle 14B)
- CHD8 (chromodomain helicase DNA binding protein 8)
- CHMP6 (charged multivesicular body protein 6)
- CHRNG (cholinergic receptor nicotinic gamma subunit)
- CLEC7A (C-type lectin domain containing 7A)
- COLGALT2 (collagen beta(1-O)galactosyltransferase 2)
- DAXX (death domain associated protein)
- DCAF8 (DDB1 and CUL4 associated factor 8)
- DOCK9 (dedicator of cytokinesis 9)
- EIF5A (eukaryotic translation initiation factor 5A)
- ENPP1 (ectonucleotide pyrophosphatase/phosphodiesterase 1)
- EPS8 (EGFR pathway substrate 8, signaling adaptor)
- ETF1 (eukaryotic translation termination factor 1)
- EXTL1 (exostosin like glycosyltransferase 1)
- GAR1 (GAR1 ribonucleoprotein)
- GATA3 (GATA binding protein 3)
- GNAT1 (G protein subunit alpha transducin 1)
- GTF2E2 (general transcription factor IIE subunit 2)
- GULP1 (GULP PTB domain containing engulfment adaptor 1)
- HBB (hemoglobin subunit beta)
- HDAC6 (histone deacetylase 6)
- HLA-DRA (major histocompatibility complex, class II, DR alpha)
- IPO7 (importin 7)
- ITGB3 (integrin subunit beta 3)
- JADE2 (jade family PHD finger 2)
- NALF2 (NALCN channel auxiliary factor 2)
- NPBWR2 (neuropeptides B and W receptor 2)
- NR2F6 (nuclear receptor subfamily 2 group F member 6)
- PLEKHH3 (pleckstrin homology, MyTH4 and FERM domain containing H3)
- PLXNA1 (plexin A1)
- PMP22 (peripheral myelin protein 22)
- PMPCA (peptidase, mitochondrial processing subunit alpha)
- PNLIPRP2 (pancreatic lipase related protein 2 (gene/pseudogene))
- POLR1HASP (POLR1H antisense, pseudogene)
- PRKAR1B (protein kinase cAMP-dependent type I regulatory subunit beta)
- RBKS (ribokinase)
- RPL18 (ribosomal protein L18)
- SFN (stratifin)
- SLC22A1 (solute carrier family 22 member 1)
- SSTR3 (somatostatin receptor 3)
- ST3GAL6 (ST3 beta-galactoside alpha-2,3-sialyltransferase 6)
- STK10 (serine/threonine kinase 10)
- TEAD3 (TEA domain transcription factor 3)
- TMEM230 (transmembrane protein 230)
- ZNF79 (zinc finger protein 79)
- ZNF839 (zinc finger protein 839)
- ZNF84 (zinc finger protein 84)
- ZNF93 (zinc finger protein 93)
- ZNHIT1 (zinc finger HIT-type containing 1)
- ZNRF4 (zinc and ring finger 4)
- ZP2 (zona pellucida glycoprotein 2)
- ZPBP (zona pellucida binding protein)
- ZRSR2 (zinc finger CCCH-type, RNA binding motif and serine/arginine rich 2)
- ZSCAN12 (zinc finger and SCAN domain containing 12)
- ZSCAN16 (zinc finger and SCAN domain containing 16)
- ZYX (zyxin)
- ZZEF1 (zinc finger ZZ-type and EF-hand domain containing 1)
